Organism: Homo sapiens
Source: Harmonizome dataset LINCS L1000 CMAP Signatures of Differentially Expressed Genes for Small Molecules
Set type: small molecule perturbation
Association: gene-small molecule associations by differential expression of gene following small molecule perturbation
Measurement: gene expression by L1000 assay

Increased expression (71):
- 1060P11.3
- ACTA2 (actin alpha 2, smooth muscle)
- ADA2 (adenosine deaminase 2)
- ADAM10 (ADAM metallopeptidase domain 10)
- AGR2 (anterior gradient 2, protein disulphide isomerase family member)
- AKR1B10 (aldo-keto reductase family 1 member B10)
- ASNS (asparagine synthetase (glutamine-hydrolyzing))
- BZW2 (basic leucine zipper and W2 domains 2)
- C14orf132 (chromosome 14 open reading frame 132)
- CADM1 (cell adhesion molecule 1)
- CDC50B (cell division cycle 50 P4-ATPase accessory subunit B)
- CETN3 (centrin 3)
- CLDN10 (claudin 10)
- CRYAB (crystallin alpha B)
- CSRP2 (cysteine and glycine rich protein 2)
- CXCL5 (C-X-C motif chemokine ligand 5)
- CYBA (cytochrome b-245 alpha chain)
- DEFB1 (defensin beta 1)
- DEPTOR (DEP domain containing MTOR interacting protein)
- EEF1A2 (eukaryotic translation elongation factor 1 alpha 2)
- EGR1 (early growth response 1)
- FLRT3 (fibronectin leucine rich transmembrane protein 3)
- GALNT12 (polypeptide N-acetylgalactosaminyltransferase 12)
- GPX3 (glutathione peroxidase 3)
- GSTT1 (glutathione S-transferase theta 1)
- GULP1 (GULP PTB domain containing engulfment adaptor 1)
- HBB (hemoglobin subunit beta)
- HLA-DQA1 (major histocompatibility complex, class II, DQ alpha 1)
- HLTF (helicase like transcription factor)
- HPF1 (histone PARylation factor 1)
- HSPB8 (heat shock protein family B (small) member 8)
- ID2 (inhibitor of DNA binding 2)
- ID3 (inhibitor of DNA binding 3)
- ID4 (inhibitor of DNA binding 4)
- IFI6 (interferon alpha inducible protein 6)
- IGFBP2 (insulin like growth factor binding protein 2)
- IL1B (interleukin 1 beta)
- ITM2A (integral membrane protein 2A)
- ITM2C (integral membrane protein 2C)
- KIF5C (kinesin family member 5C)
- LAGE3 (L antigen family member 3)
- LCN2 (lipocalin 2)
- LEF1 (lymphoid enhancer binding factor 1)
- LGR5 (leucine rich repeat containing G protein-coupled receptor 5)
- MDK (midkine)
- MXRA5 (matrix remodeling associated 5)
- NID2 (nidogen 2)
- NOTCH3 (notch receptor 3)
- NSG1 (neuronal vesicle trafficking associated 1)
- PCOLCE (procollagen C-endopeptidase enhancer)
- PDIA4 (protein disulfide isomerase family A member 4)
- PSAT1 (phosphoserine aminotransferase 1)
- PTGS2 (prostaglandin-endoperoxide synthase 2)
- QPRT (quinolinate phosphoribosyltransferase)
- RBP1 (retinol binding protein 1)
- SCG2 (secretogranin II)
- SKP2 (S-phase kinase associated protein 2)
- SLC1A4 (solute carrier family 1 member 4)
- SLC2A10 (solute carrier family 2 member 10)
- SLC4A4 (solute carrier family 4 member 4)
- SPON1 (spondin 1)
- SST (somatostatin)
- TAX1BP1 (Tax1 binding protein 1)
- TBX2 (T-box transcription factor 2)
- TFPI2 (tissue factor pathway inhibitor 2)
- TMEM47 (transmembrane protein 47)
- TMOD1 (tropomodulin 1)
- TPGS2 (tubulin polyglutamylase complex subunit 2)
- TSC22D3 (TSC22 domain family member 3)
- TSPAN13 (tetraspanin 13)
- TSPAN8 (tetraspanin 8)

Decreased expression (81):
MED17, TLR4, FEM1C, FASTKD5, VCL, PTPRO, VEZF1, PTX3, IL4R, HMGA2, SOCS1, CDCA4, RRAS2, RELB, LDLR, HNRNPL, NAV2, GZMK, CCL5, AXL, PFKFB3, IER5, RPL37A, ICAM1, WEE1,
MAFF, SDC4, TIPARP, GPRC5A, HBEGF, DDIT4, CCNE2, TSC22D2, KRT6B, MTF2, HMOX1, YTHDF1, ZNF281, CBLB, FHL2, RAP2B, DUSP4, RBM15, CCNF, NFKBIA, DUSP5, IER3, SMAD3, SLC30A1, ALB,
PHLDA1, FOSL1, NOTCH2, FOSL2, TAF1D, RND3, TM4SF1, NRIP1, COL4A5, NFIL3, DUSP6, MYBL1, EIF5, JMJD6, MTSS1, THBS1, TNFAIP3, PLK2, PDGFA, MCL1, DNAJB1, UGCG, MYC, SPRY2, RGS2,
ZFP36, GZMA, BMP2, ARHGEF2, SLC29A1, ZCCHC2

Gene list: BRD-K21680192_mitoxantrone_HME1_3_h_3.33_um
